Organism: Homo sapiens
Source: Harmonizome dataset CM4AI KOLF21J CRISPRi Gene Perturbation Atlas
Set type: gene perturbation
Association: gene-gene perturbation associations by differential expression of gene A following perturbation of gene B
Measurement: gene expression by RNA-seq

Increased expression (201):
LRTM3, LYZL6, ABCG5, PTGER2, KHDC3L, B3GNT9, BFSP2, ASCL2, TGM6, MORC1, TREH, SLC15A5, PAX7, THSD8, ARMC12, C1QTNF8, APOBEC1, ZNF575, FOXD1, KLHL35, CNTNAP4, UNC13C, PTH2, TMEM150B, ART1,
GOLGA8R, GALR3, HORMAD1, TSGA13, MAGEA8, FABP1, NXPH4, TMEM176A, CD1C, NR1H4, LY86, TMEM212, CCDC116, SRL, USH1G, TBX20, PCDHGB3, SPDYE4, OR2AG1, TAS2R10, GNRHR, FABP12, UMODL1, TRIM7, C9orf152,
POSTN, CA1, GIMAP1, OLFM4, WNT10B, PLA2G5, DSG3, KCNJ9, AADACL4, OR2A1, LIPC, SCRG1, C1QTNF9B, FMO2, TMIGD1, ASB11, SIM1, GPX6, H1-6, CFAP157, FREY1, CCDC197, NHERF4, ADAMTSL4-AS2, LINC02268,
WASH8P, OR56B2, ABCC11, MIOX, DAO, OR2J1, CATSPER3, MSX1, GOLGA8N, TLR4, AWAT1, MIA, RIIAD1, SLC12A3, CLDN22, CNTFR, FRK, CCDC42, TBX10, LOC107986837, POTEE, LRRC31, ITGBL1, CTSS, IFITM10,
CNTF, ZNF703, IFITM5, CD84, SH2D1B, CTAGE1, ASCL1, CIB3, IL10RA, DBX2, APBB1IP, MT1A, HHIPL2, OR11G2, OR3A1, CLEC7A, AICDA, SLC51B, RTN4RL1, ANKRD2, EBF3, MAGEC3, NANOGNB, CYP4F22, TRADD,
WFDC1, RXRG, GOLGA6A, ETV2, RTP3, PRR22, WDR87, ZNF735, SLC10A6, C2orf78, CYP2A6, FATE1, NWD1, CLEC2B, NPC1L1, ISLR, LCN1, RNASE6, RNASEL, CAPS2, FHIT, SELENOV, PROC, CFLAR, SERGEF,
NPM2, RARS1, ZKSCAN1, DNAJC10, FRMPD3, RASL10A, TP53BP1, POT1, TUNAR, TMEM161B, MPHOSPH9, FBXO22, TMEM131L, CCDC17, LRAT, TGFBR3L, PHGDH, COL11A1, SNX16, MTX3, DDX4, SEPTIN10, ASNS, SMPD4, NOCT,
TSPAN19, IRAG2, ZDHHC24, GCH1, DLGAP2, IGFLR1, PRELID2, HELZ2, CD72, SBNO1, SEC63, DRC1, CDCP2, CDH26, NRXN3, BUB1B, MCCC2, TMEM220, NKAIN3, ZSWIM7, ZC2HC1A, SYTL3, DDX55, CPEB2, POLH,
KIFAP3

Decreased expression (104):
- HSPB2 (heat shock protein family B (small) member 2)
- GOLGA6L7 (golgin A6 family like 7)
- PRB3 (proline rich protein BstNI subfamily 3)
- NUDT4B (nudix hydrolase 4B)
- AIPL1 (AIP like 1 HSP90 co-chaperone)
- PCDHGA11 (protocadherin gamma subfamily A, 11)
- BTBD16 (BTB domain containing 16)
- VPREB3 (V-set pre-B cell surrogate light chain 3)
- ASCL3 (achaete-scute family bHLH transcription factor 3)
- RP1 (RP1 axonemal microtubule associated)
- NUTM2G (NUT family member 2G)
- SUN3 (Sad1 and UNC84 domain containing 3)
- PRAM1 (PML-RARA regulated adaptor molecule 1)
- S100A2 (S100 calcium binding protein A2)
- SH2D5 (SH2 domain containing 5)
- NDST4 (N-deacetylase and N-sulfotransferase 4)
- TMEM225B (transmembrane protein 225B)
- MGAM (maltase-glucoamylase)
- SLC2A2 (solute carrier family 2 member 2)
- PRDM7 (PR/SET domain 7)
- ADGRG1 (adhesion G protein-coupled receptor G1)
- CIMAP2 (ciliary microtubule associated protein 2)
- HLF (HLF transcription factor, PAR bZIP family member)
- CD274 (CD274 molecule)
- LIPH (lipase H)
- CD200R1L (CD200 receptor 1 like)
- TMEM132D (transmembrane protein 132D)
- MR1 (major histocompatibility complex, class I-related)
- LMX1B (LIM homeobox transcription factor 1 beta)
- AKNAD1 (AKNA domain containing 1)
- SLC17A8 (solute carrier family 17 member 8)
- LDLRAD2 (low density lipoprotein receptor class A domain containing 2)
- HCRT (hypocretin neuropeptide precursor)
- PLN (phospholamban)
- ANKRD53 (ankyrin repeat domain 53)
- PABPN1 (poly(A) binding protein nuclear 1)
- ZBTB8B (zinc finger and BTB domain containing 8B)
- IFIT1 (interferon induced protein with tetratricopeptide repeats 1)
- SMARCD1 (SWI/SNF related BAF chromatin remodeling complex subunit D1)
- ARL3 (ARF like GTPase 3)
- RPSA (ribosomal protein SA)
- RBM12B (RNA binding motif protein 12B)
- FGF23 (fibroblast growth factor 23)
- GPR146 (G protein-coupled receptor 146)
- ZNF564 (zinc finger protein 564)
- GTPBP10 (GTP binding protein 10)
- CLEC11A (C-type lectin domain containing 11A)
- H3-3A (H3.3 histone A)
- GUCY1A2 (guanylate cyclase 1 soluble subunit alpha 2)
- ATP5MC2 (ATP synthase membrane subunit c locus 2)
- ANKRD29 (ankyrin repeat domain 29)
- SCML1 (Scm polycomb group protein like 1)
- MCAT (malonyl-CoA-acyl carrier protein transacylase)
- RPS28 (ribosomal protein S28)
- NDUFAF8 (NADH:ubiquinone oxidoreductase complex assembly factor 8)
- SRFBP1 (serum response factor binding protein 1)
- IFI35 (interferon induced protein 35)
- FNDC11 (fibronectin type III domain containing 11)
- MYT1L (myelin transcription factor 1 like)
- SERF1B (small EDRK-rich factor 1B)
- LRRC19 (leucine rich repeat containing 19)
- RSPO4 (R-spondin 4)
- TMC3 (transmembrane channel like 3)
- SPCS2 (signal peptidase complex subunit 2)
- OXCT2 (3-oxoacid CoA-transferase 2)
- GCNT7 (glucosaminyl (N-acetyl) transferase family member 7)
- KBTBD12 (kelch repeat and BTB domain containing 12)
- CIRBP (cold inducible RNA binding protein)
- IQCN (IQ motif containing N)
- WDR76 (WD repeat domain 76)
- REV3L (REV3 like, DNA directed polymerase zeta catalytic subunit)
- SEZ6 (seizure related 6 homolog)
- ATP5F1B (ATP synthase F1 subunit beta)
- ANKRD34B (ankyrin repeat domain 34B)
- MLIP (muscular LMNA interacting protein)
- PANO1 (proapoptotic nucleolar protein 1)
- IL11 (interleukin 11)
- MINDY2 (MINDY lysine 48 deubiquitinase 2)
- TNPO1 (transportin 1)
- TXNDC11 (thioredoxin domain containing 11)
- TXNIP (thioredoxin interacting protein)
- MT2A (metallothionein 2A)
- SCYL1 (SCY1 like pseudokinase 1)
- PILRA (paired immunoglobin like type 2 receptor alpha)
- CAMKV (CaM kinase like vesicle associated)
- COX6B1 (cytochrome c oxidase subunit 6B1)
- CCZ1 (CCZ1 vacuolar protein trafficking and biogenesis associated)
- ATF6B (activating transcription factor 6 beta)
- CCDC97 (coiled-coil domain containing 97)
- EFCAB10 (EF-hand calcium binding domain 10)
- EXD3 (exonuclease 3'-5' domain containing 3)
- ELP3 (elongator acetyltransferase complex subunit 3)
- BAK1 (BCL2 antagonist/killer 1)
- ZNFX1 (zinc finger NFX1-type containing 1)
- ATP6V0E1 (ATPase H+ transporting V0 subunit e1)
- SMOC2 (SPARC related modular calcium binding 2)
- DDX59 (DEAD-box helicase 59)
- PDAP1 (PDGFA associated protein 1)
- TRMT112 (tRNA methyltransferase activator subunit 11-2)
- SERPINI2 (serpin family I member 2)
- NAA15 (N-alpha-acetyltransferase 15, NatA auxiliary subunit)
- MFF (mitochondrial fission factor)
- FTL (ferritin light chain)
- IFT43 (intraflagellar transport 43)

Gene set: MAFG
v-maf avian musculoaponeurotic fibrosarcoma oncogene homolog G. Globin gene expression is regulated through nuclear factor erythroid-2 (NFE2) elements located in enhancer-like locus control regions positioned many kb upstream of alpha- and beta-gene clusters (summarized by Blank et al., 1997 [PubMed 9166829]). NFE2 DNA-binding activity consists of a heterodimer containing a ubiquitous small Maf protein (MafF, MIM 604877; MafG; or MafK, MIM 600197) and the tissue-restricted protein p45 NFE2 (MIM 601490). Both subunits are members of the activator protein-1-like superfamily of basic leucine zipper (bZIP) proteins (see MIM 165160).[supplied by OMIM, Mar 2010] (NCBI Entrez Gene Database, 4097)
